LJP008 A549 24H-vorinostat-3.33
Homo sapiens, Enrichr library LINCS L1000 Chem Pert

Set type: genes differentially expressed after treatment with a drug or compound
Resource: https://clue.io/

Up-regulated or higher (23):
- CARMIL1 (capping protein regulator and myosin 1 linker 1)
- CD36 (CD36 molecule (CD36 blood group))
- CEMIP2 (cell migration inducing hyaluronidase 2)
- CPD (carboxypeptidase D)
- CPS1 (carbamoyl-phosphate synthase 1)
- CX3CR1 (C-X3-C motif chemokine receptor 1)
- DEGS1 (delta 4-desaturase, sphingolipid 1)
- EPHB2 (EPH receptor B2)
- FN1 (fibronectin 1)
- FOXO4 (forkhead box O4)
- L1CAM (L1 cell adhesion molecule)
- LGALS3BP (galectin 3 binding protein)
- PRDX2 (peroxiredoxin 2)
- SARAF (store-operated calcium entry associated regulatory factor)
- SCG5 (secretogranin V)
- SGCE (sarcoglycan epsilon)
- SLC16A3 (solute carrier family 16 member 3)
- SLC1A1 (solute carrier family 1 member 1)
- SORL1 (sortilin related receptor 1)
- SOX9 (SRY-box transcription factor 9)
- SPARC (secreted protein acidic and cysteine rich)
- THBS1 (thrombospondin 1)
- TLR4 (toll like receptor 4)

Down-regulated or lower (12):
ADI1, ATF5, CHI3L1, CHST2, COCH, HDDC2, HOXA5, MSMB, MSRA, PLBD1, PRAME, ZNF586
